Gene list: LJP008 PC3 24H-GSK-461364-10
Species: Homo sapiens
Database: Enrichr library LINCS L1000 Chem Pert
Set type: genes differentially expressed after treatment with a drug or compound
Resource: https://clue.io/

Up-regulated or higher (78):
- GALNT6 (polypeptide N-acetylgalactosaminyltransferase 6)
- CMTM6 (CKLF like MARVEL transmembrane domain containing 6)
- NSDHL (NAD(P) dependent 3-beta-hydroxysteroid dehydrogenase NSDHL)
- CCN2 (cellular communication network factor 2)
- AGR2 (anterior gradient 2, protein disulphide isomerase family member)
- GNS (glucosamine (N-acetyl)-6-sulfatase)
- MTSS1 (MTSS I-BAR domain containing 1)
- DHCR7 (7-dehydrocholesterol reductase)
- HMGCR (3-hydroxy-3-methylglutaryl-CoA reductase)
- BIK (BCL2 interacting killer)
- DUSP6 (dual specificity phosphatase 6)
- NPC2 (NPC intracellular cholesterol transporter 2)
- FEZ2 (fasciculation and elongation protein zeta 2)
- LAMB3 (laminin subunit beta 3)
- CST1 (cystatin SN)
- GRN (granulin precursor)
- INSIG1 (insulin induced gene 1)
- QPCT (glutaminyl-peptide cyclotransferase)
- CD52 (CD52 molecule)
- ABHD4 (abhydrolase domain containing 4, N-acyl phospholipase B)
- LPIN1 (lipin 1)
- SC5D (sterol-C5-desaturase)
- GLRX (glutaredoxin)
- CITED2 (Cbp/p300 interacting transactivator with ED-rich tail 2)
- IGHM (immunoglobulin heavy constant mu)
- TCTA (T cell leukemia translocation altered)
- ISOC1 (isochorismatase domain containing 1)
- DHCR24 (24-dehydrocholesterol reductase)
- SPINT2 (serine peptidase inhibitor, Kunitz type 2)
- SCPEP1 (serine carboxypeptidase 1)
- PRSS2 (serine protease 2)
- CEACAM6 (CEA cell adhesion molecule 6)
- BHLHE41 (basic helix-loop-helix family member e41)
- WDTC1 (WD and tetratricopeptide repeats 1)
- ITGBL1 (integrin subunit beta like 1)
- NPC1 (NPC intracellular cholesterol transporter 1)
- SQSTM1 (sequestosome 1)
- SPINK1 (serine peptidase inhibitor Kazal type 1)
- APOD (apolipoprotein D)
- QPRT (quinolinate phosphoribosyltransferase)
- ACAT2 (acetyl-CoA acetyltransferase 2)
- CYP51A1 (cytochrome P450 family 51 subfamily A member 1)
- AHNAK2 (AHNAK nucleoprotein 2)
- MLPH (melanophilin)
- HTATIP2 (HIV-1 Tat interactive protein 2)
- CCNG2 (cyclin G2)
- IDI1 (isopentenyl-diphosphate delta isomerase 1)
- LAMC2 (laminin subunit gamma 2)
- CYB5R1 (cytochrome b5 reductase 1)
- TIMP3 (TIMP metallopeptidase inhibitor 3)
- ETV1 (ETS variant transcription factor 1)
- MSMO1 (methylsterol monooxygenase 1)
- RTN4 (reticulon 4)
- ST6GALNAC2 (ST6 N-acetylgalactosaminide alpha-2,6-sialyltransferase 2)
- GM2A (ganglioside GM2 activator)
- MBTPS1 (membrane bound transcription factor peptidase, site 1)
- SQLE (squalene epoxidase)
- RNF128 (ring finger protein 128)
- IGF2BP3 (insulin like growth factor 2 mRNA binding protein 3)
- TFPI (tissue factor pathway inhibitor)
- ACP5 (acid phosphatase 5, tartrate resistant)
- CPB1 (carboxypeptidase B1)
- RBM47 (RNA binding motif protein 47)
- NAV2 (neuron navigator 2)
- SCD (stearoyl-CoA desaturase)
- BZW2 (basic leucine zipper and W2 domains 2)
- MIR22HG (MIR22 host gene)
- PHLDA1 (pleckstrin homology like domain family A member 1)
- EDEM1 (ER degradation enhancing alpha-mannosidase like protein 1)
- CDKN1A (cyclin dependent kinase inhibitor 1A)
- LPXN (leupaxin)
- TM4SF1 (transmembrane 4 L six family member 1)
- CTSK (cathepsin K)
- RRAGC (Ras related GTP binding C)
- DMAC2L (distal membrane arm assembly component 2 like)
- LAMA3 (laminin subunit alpha 3)
- LDLR (low density lipoprotein receptor)
- NEU1 (neuraminidase 1)

Down-regulated or lower (62):
- SLC16A1 (solute carrier family 16 member 1)
- F3 (coagulation factor III, tissue factor)
- ID1 (inhibitor of DNA binding 1)
- SLC16A3 (solute carrier family 16 member 3)
- ARHGDIA (Rho GDP dissociation inhibitor alpha)
- WNT5A (Wnt family member 5A)
- COL1A2 (collagen type I alpha 2 chain)
- NUP210 (nucleoporin 210)
- MCM3 (minichromosome maintenance complex component 3)
- NMU (neuromedin U)
- ADAMTS5 (ADAM metallopeptidase with thrombospondin type 1 motif 5)
- TF (transferrin)
- ZNF22 (zinc finger protein 22)
- RPS4Y1 (ribosomal protein S4 Y-linked 1)
- SLIRP (SRA stem-loop interacting RNA binding protein)
- MT1M (metallothionein 1M)
- ASPN (asporin)
- MT1E (metallothionein 1E)
- S100A7 (S100 calcium binding protein A7)
- NUP88 (nucleoporin 88)
- TYMS (thymidylate synthetase)
- GNAS (GNAS complex locus)
- HEY1 (hes related family bHLH transcription factor with YRPW motif 1)
- MYBL2 (MYB proto-oncogene like 2)
- POLR2I (RNA polymerase II subunit I)
- CFB (complement factor B)
- GPI (glucose-6-phosphate isomerase)
- RELN (reelin)
- C1QBP (complement C1q binding protein)
- PAICS (phosphoribosylaminoimidazole carboxylase and phosphoribosylaminoimidazolesuccinocarboxamide synthase)
- CFI (complement factor I)
- PRDX2 (peroxiredoxin 2)
- DIO2 (iodothyronine deiodinase 2)
- CXADR (CXADR cell adhesion molecule)
- NREP (neuronal regeneration related protein)
- PTCH1 (patched 1)
- COL3A1 (collagen type III alpha 1 chain)
- NDUFB2 (NADH:ubiquinone oxidoreductase subunit B2)
- IGFBP7 (insulin like growth factor binding protein 7)
- EIF5A (eukaryotic translation initiation factor 5A)
- SOX9 (SRY-box transcription factor 9)
- PCLAF (PCNA clamp associated factor)
- MYBL1 (MYB proto-oncogene like 1)
- SDC2 (syndecan 2)
- GJA1 (gap junction protein alpha 1)
- LRIG1 (leucine rich repeats and immunoglobulin like domains 1)
- IGFBP5 (insulin like growth factor binding protein 5)
- C3 (complement C3)
- COL15A1 (collagen type XV alpha 1 chain)
- PCK1 (phosphoenolpyruvate carboxykinase 1)
- ABLIM1 (actin binding LIM protein 1)
- NR2F1 (nuclear receptor subfamily 2 group F member 1)
- POLE2 (DNA polymerase epsilon 2, accessory subunit)
- H4C3 (H4 clustered histone 3)
- CUL1 (cullin 1)
- RAI14 (retinoic acid induced 14)
- HBB (hemoglobin subunit beta)
- PDLIM1 (PDZ and LIM domain 1)
- PLOD2 (procollagen-lysine,2-oxoglutarate 5-dioxygenase 2)
- ADAM12 (ADAM metallopeptidase domain 12)
- SPARCL1 (SPARC like 1)
- IGFBP3 (insulin like growth factor binding protein 3)
